# S1PR3

Organism: Homo sapiens
Source: Harmonizome dataset CM4AI KOLF21J CRISPRi Gene Perturbation Atlas
Set type: gene perturbation
Association: gene-gene perturbation associations by differential expression of gene A following perturbation of gene B
Measurement: gene expression by RNA-seq

sphingosine-1-phosphate receptor 3. This gene encodes a member of the EDG family of receptors, which are G protein-coupled receptors. This protein has been identified as a functional receptor for sphingosine 1-phosphate and likely contributes to the regulation of angiogenesis and vascular endothelial cell function. [provided by RefSeq, Jul 2008] (NCBI Entrez Gene Database, 1903)

Increased expression (287):
CA7 TGFB1I1 MS4A4E TGM6 GPR52 DAPL1 TNFSF12 CSAG3 PLIN4 CDH17 SERPIND1 SCNN1B AMH SLAMF1 TNFRSF18 DHRS7C IRF8 RPH3A UPK1B ALG10B CXCR2 UBE2L5 TMC8 OR2A7 PPEF2
PDE6A MYO18B ZBTB42 CCL5 KRT23 GSG1 TMEM100 MGAM2 RHOXF2B AGTR1 LY86 CFAP74 ZACN RASL10A CSRP3 RXFP2 IZUMO3 NPAP1 OVGP1 LRRC56 LRRC66 SETSIP TREML2 KRT72 IL2RB
CAP2 SULT6B1 TSHZ2 TMC4 KISS1R KLLN ETV2 ADAT3 CCDC38 DSG3 PAX8 HSD3B7 ASB12 CA6 NRROS ADAMTSL2 PTGER1 GMFG KAT5 MOGAT3 CPB2 ZNF804A COXFA4L2 CXCL13 UNC5CL
DNAAF1 TAF9B MYZAP SMPX OR1C1 SAG TSPAN8 MAGIX UGT2B4 REP15 OTOF OTOS CIMIP2B TBC1D3I LY6S-AS1 H2BK1 LY6L ERFE TAFA5 CLXN ANKRD40CL PLAAT2 TLE5 ERVW-1 TMEM170B
CNTN6 LRRN4CL TMEM17 IDO2 ANXA10 THPO TRIM66 MAGEB3 PCDHA7 CAPN14 FOXD1 CPED1 FPR2 SLC22A14 GSTCD TLR6 ASIC4 FMR1NB MTMR11 BARX1 OVOL1 CCR3 SLC12A3 C1QTNF7 C1QL3
CFAP45 HSPB6 PGC SLC22A16 CPO RESP18 CXCR5 GCOM1 ORM1 SLC7A9 ERICH6B OAZ3 AKNAD1 SPAST ALDH3B1 CYS1 KLHL1 ZDHHC11B HS3ST6 CABP5 ISL1 CCDC152 LRRC46 CCL27 NLRC3
NXNL1 CLDN34 MSMP EFCAB9 ENTPD8 C22orf42 KLHL6 FGR SLC4A1 TF EPHA5 AMN GDPD3 SIGLEC15 TPTE2 PRSS33 IP6K3 ABCB1 HLA-DQA2 HCLS1 MCCD1 ISLR CDH22 HMCES LIME1
KLK14 C20orf144 TEX11 ZNF843 KLK6 IDI2 CASS4 SLITRK2 CCDC170 SPATA9 C10orf105 OXER1 PXT1 ITGAM TAS2R43 FBXO15 NPAS4 PSMB3 DRC1 RTN4RL1 SYT5 MAPK8IP2 MEIS1 ALOX15B LPO
OR14A16 PLA2G4B LEP MIXL1 SNAI3 FXYD3 HSPB2 PITX1 BIN2 MAGEA4 SCGB1A1 DMBT1 R3HDML CFP PITX3 MROH7 ORC1 NSMCE4A ARHGEF1 RETREG1 MYOZ1 ARL4C EPOP ECHS1 BTG1
HTR1E ANKRD49 MIPOL1 TSC1 WWC3 AOPEP TSPAN14 SCRT2 NCOA7 SNX3 SUCLG1 RTF2 KRI1 TBCK GNG7 MMD SRSF4 CFAP20 SPAG7 ECI2 PTPN2 MTRR YEATS4 ASPM CAPZA1
FAHD1 ROBO3 GPM6A MGAT3 GOLM2 NOTCH2 NOPCHAP1 ARID3B CD99L2 ZNF652 RBM12 ANKRD44 MAPRE3 SDHA ZNF107 GABARAP CNKSR2 PNRC1 PIK3R3 BORCS8 EBLN2 RNF144A MSANTD7 INSIG1 PKDCC
BCAR3 HNRNPH3 ZNF432 CTNND2 TPK1 SUCLG2 ROBO1 STK32A RAD54L USE1 JADE1 TBC1D5

Decreased expression (152):
MLLT6, RAB4A, LECT2, CHP2, SLC7A14, CLVS2, RNF166, CTRL, CFAP70, FER1L5, CES3, TAS2R31, APLN, CSTL1, PAQR4, CCNK, CLASP2, SOST, FBXL18, IL11RA, FBLN5, TTL, MAPK11, PCDHA9, WDR64,
LOC107986837, HUS1, BNC1, SPATS1, GOLGA6L7, MIDEAS, SEPTIN11, CNOT11, GDF5, TRIM69, NDUFA10, FAM43B, FCGR2A, CALCA, S1PR3, ZFP3, ERLEC1, VEGFD, ADRA2B, DYDC1, HSD17B1, IGFBP5, SOWAHD, GDPGP1, TC2N,
NT5DC2, RPL37A, CEACAM19, BTNL2, TAC1, SYNE1, LRRC3, ZNF471, ITGA5, SIDT1, C9orf153, ZNF214, WWP2, ELP2, H1-3, EBNA1BP2, PGD, HIVEP3, BCL9L, BAG2, REEP2, MTHFD2, CAMTA2, SUSD4, ST8SIA2,
SAYSD1, OTUB1, ABCC6, EPS8L2, MICOS10, NBR1, FAM78B, SCOC, RPS29, SF3B5, ARHGAP12, ACAN, METRN, IL34, KDM1B, HNRNPK, FOSL1, C2orf42, TUBA1A, GMIP, EPHA6, MSTO1, YOD1, KRABD3, RAI1,
ENDOD1, XRCC1, TRIP12, IGBP1, VPS13C, GLYATL2, FBXO25, TUBGCP6, STX18, ZNF846, HNRNPAB, ANKRD23, ALDOA, ZNF668, NAA60, KANK1, CETN3, MMACHC, C5orf34, GBE1, KIF5B, MT1X, LIG4, DKC1, MBP,
KLF3, PIAS3, ORMDL1, VKORC1, APLP1, TMEM92, GCFC2, STK25, EIF1AX, ASAH2B, SERPINB6, ENG, RIPOR1, KMT5B, LRRTM2, NOSIP, ZNF324B, EFHB, HIPK4, ZNF688, PEX12, C9orf40, RAC3, TUSC1, DCUN1D1,
LNX1, NDUFS6
